Set: GSE137818_5_v_6_brca2_mouse
Species: Mus musculus (genes given as human orthologs)
Database: Harmonizome dataset RummaGEO Gene Perturbation Signatures
Description: mouse 4t1 brca2 ko untreated bulk rna seq rep strain balbc/j breast cell line tumor model vs 4t1 cell line brca2 ko bulk rna seq rep strain balbc/j breast (RummaGEO, )
Study: GSE137818
Link: https://rummageo.com/term-search?q=GSE137818
Set type: gene perturbation
Association: gene-gene perturbation associations by differential expression of genes across RNA-seq samples from NCBI GEO
Measurement: gene expression by RNA-seq

Increased expression (1016):
CRLF3, LSG1, FARSA, KCTD5, PCK2, MRI1, HROB, INTS1, GLS, JAG2, FAM131B, BYSL, ADAMTS1, TMEM201, RSL1D1, SMG8, PPP5C, ZSWIM1, FNDC4, CPSF1, ARF6, DDX20, PHLDA1, STIMATE, SLC35E4,
CHD1L, TRAF7, NPM3, SLC20A2, JOSD1, SH3GL1, MRPL9, ZNF503, KDM2B, DDA1, TAF1C, PDZD8, HELQ, SOX13, ADIPOR1, ABCF2, SPSB4, LOXL4, RRP7A, MDH2, ARL2BP, XRCC1, DLST, G6PC3, MRPS34,
PNO1, PKP2, GNE, GCLC, INTS15, MPRIP, RPL28, IMPDH2, UBA1, EXOSC1, SRF, SLC35G1, NUP133, PSMG1, CDK8, MAP1S, SARS2, WDR4, REXO1, SMARCD2, MARS2, EIF3B, SIAH2, SPINT2, POLR2F,
UBIAD1, NUP93, FAM149A, POLD2, NOP2, VARS1, SNRPA1, LETM1, SMPDL3B, RHPN2, USP10, WDR3, DHX37, SF1, POLG, BANF1, TTF2, PTDSS1, CPEB2, DGKE, NOB1, PUS7L, MYC, IDH3G, TERF2IP,
JADE1, TMEM64, DDX18, MAP6, GCK, ZNF598, PFDN6, SLC29A2, ZNF341, DNAJC11, GNA11, PFAS, BUD13, MKX, MFSD2A, ALYREF, ATPAF2, UBE2I, CLPP, MARVELD2, LARP1B, LMTK1, UBA2, PDP2, PANK1,
GCLM, HPS6, ANXA11, TJAP1, POLR1E, TRAPPC5, KLC1, UBXN2A, ZFP90, PPM1D, ACAD9, EXOG, EXOC8, BCAR1, ABCE1, MUL1, CDC25A, THEM6, PDAP1, MFHAS1, TRMT6, RNF126, ABTB2, PAQR3, YTHDF2,
COPS7B, CNOT11, PROSER2, URB2, CSTF2, KCTD3, APBA3, SYNGR2, DDX11, MAPKAPK5, HSF1, ALG13, ABCB10, YKT6, ACTR5, CIAO2B, DNAJA3, DPH2, TOP3A, COG8, ME2, PFN1, YARS2, GRK6, TRMT61A,
JDP2, SUPV3L1, SLC25A12, PSMD1, PCBP4, ZNF428, SH3BP5L, LSM12, TSEN54, NMT1, WIPI2, CDC42BPG, PTRH1, NUP88, MARS1, DIPK1B, CTU1, IFRD1, SLC19A1, ISY1, POLR3G, ADRM1, LPCAT4, AACS, YWHAE,
ENOPH1, CACTIN, DAPK3, SLC35A4, HSPBP1, ATF6B, LTV1, ST14, RNF39, SORBS2, ACSL5, PPP2R5D, RANBP3, FAM185A, SYT12, GOT2, NPEPL1, YDJC, AARS2, SLC7A1, RAB34, ASB6, BRI3BP, KRT16, ABHD6,
CNOT9, RPS27A, TOMM40, C2CD2L, DDX23, AGPAT5, DEPDC7, DARS2, ASRGL1, AKAP1, PPAT, EI24, BRD2, KTI12, WDR18, RPL27, GTF2H1, SPIRE2, GJB3, GIPC1, TFDP1, RCL1, PSMD11, GNL3L, ARK2N,
MGME1, ECSIT, SRRT, SRPK1, POP1, EIF2S3, ZNF296, GARIN1B, PRKCI, LRRC47, NOA1, SLC25A32, TAF5L, PRPF3, NUBP2, DLK2, ZNF706, IMPA2, CAMK2G, CLUH, AKIRIN2, SLC1A5, RPA1, FBXL19, C1orf35,
ACTR1B, ASH2L, ATL2, PHLDB1, WWC1, GNB1L, PGP, SLAIN1, RRP9, MTMR9, GPHRA, MRPL38, PELP1, SYS1, NHP2, PRMT7, KLK10, TTC13, RRP8, SSBP4, CMTM4, PPARGC1B, TMEM238, B4GALT2, DUSP10,
FLVCR1, PLPP2, CCDC85C, CDC23, IMP4, EBNA1BP2, ARHGDIG, ABT1, ACIN1, USP36, SAP30L, PPAN, CCDC86, WDR75, WRAP53, OXNAD1, ZDHHC23, ACTB, PRMT6, ADAT3, TPRN, UMPS, UTP6, CNTFR, DNTTIP2,
TBC1D2, CSTF1, WNT7A, KIFC3, ZIC5, EIF4A3, SOX9, KLHL11, RWDD4, SIRAL1, ETS1, PET117, HGH1, PUF60, AMMECR1, ZMYND19, SLC25A5, POU4F1, FKBP4, CDR2, KCTD9, OSBPL10, NIPAL4, STIP1, EIF1AD,
RIOX1, DDX56, POLRMT, PES1, C11orf68, WDR77, THOP1, SCO2, L3MBTL2, TRMT10A, SLC35E1, SPPL2B, RNF4, DKC1, CCT8, TLCD3A, DCTD, PROCR, HRAS, GNL2, EIF5A, JUND, PRRG4, PMPCA, MED9,
SNRPN, GFER, DHODH, SIX1, ACBD6, MTHFD2, FADS3, BOP1, APEX2, PALS2, RRAGA, BAG4, PPFIA3, NAA40, OGFOD1, PWP1, COPS7A, PLK2, AMOTL2, CRIM1, SMYD5, FTSJ3, CINP, KLRG2, ING1,
RNF217, GFM1, SHMT1, DUSP9, TRIM16, ERLIN1, WDR55, TENT5B, RUVBL2, NCBP2AS2, KLC2, CAPN10, DVL2, POLDIP2, DUSP8, POLR3D, AZIN1, TUBGCP3, YRDC, ALDH18A1, SCAF1, AQP8, RNF187, RCOR2, SNRPD3,
ERH, PARK7, DPP9, LZIC, CLPB, CPSF2, EPHA2, DDX51, LIAS, IDH3A, PPP1CA, FZR1, MTMR2, LSM11, SMAD4, SIGMAR1, EPHA8, DDX39A, TSLIG3A, AJUBA, PMM2, YWHAZ, TRIM47, HS2ST1, DUSP7,
PRPSAP1, GLRX5, TPM3, RBM15B, CTBP2, DHX16, NOP58, INAFM2, HDGF, ODC1, DOT1L, CTNNBL1, NAT10, VANGL1, FXR2, RDX, SENP3, SURF6, CYB5B, CYC1, TMEM11, EPOP, NPM1, SRPRB, EXO1,
GNL3, UTP4, CDT1, CCHCR1, TUBB, CHMP7, LRFN4, SLC25A3, RBM42, XAB2, CAD, ADSL, TNFAIP1, SLC25A15, RAD23A, RRP1B, MYBL2, PHF10, RCE1, EIF4A1, HOXA6, UBE2O, MRPL4, RNPS1, VEGFB,
DDX31, TBC1D10A, POLDIP3, NFKB2, OXCT1, TIMM50, FAM171A1, MPV17L2, ISYNA1, ACOT7, RRS1, PIGW, MRPL16, METTL1, EIF3D, DPP3, MTDH, TCP1, CLDN7, EIF2B4, MBD3, METTL13, CASKIN2, ITPRIPL1, PABPC4,
HNRNPA0, VPS36, INO80E, GMDS, TMA16, RGL2, JPT2, PIP5K1C, EIF2B5, POLH, GPT2, HASPIN, PLEKHH3, SACK1H, SLC5A6, NRF1, DIS3, ESPL1, TBL3, WRNIP1, EIF2B2, FITM2, NOP16, MIPEP, SRPRA,
PCOLCE2, SART3, CDC25B, DPH5, CHERP, KANSL2, NFKBIB, TUT1, HNRNPAB, CRY1, NOC2L, E2F4, TENT4B, WDR62, PPP1R14B, MAP3K11, ZC3HC1, FSAF1, BLMH, RAE1, PRR5, ZDHHC16, KDM1A, PPP1R15B, DDX21,
TCOF1, TMEM259, TMEM79, LINGO3, CPOX, RCC1, TRMT1, ARMC6, APEX1, LANCL3, CARNS1, MCRS1, B4GALNT3, DAP3, PDE12, DHX32, EIF4EBP1, HNRNPLL, WDR12, RPUSD3, TYRO3, TTC27, KHSRP, CCN1, SUV39H1,
HNRNPL, PITPNB, SEPHS2, GPS2, GNPAT, GSS, VARS2, TPM1, GARS1, AP1AR, NOL9, NOLC1, NABP2, MMACHC, LBR, CCDC22, KLF16, TUFM, U2AF2, AXIN1, ANAPC2, NUDCD1, PLA2G4A, AKT1, DLAT,
SLC12A4, LDLR, CDC37, GOT1, SAP30, INTS7, RECQL4, PKP3, RGS16, EIF6, MRPS27, DUSP14, FPGS, TTC9, PDXP, CLPTM1, CCT2, STRN3, WDR5, CEP76, DDX27, CCDC92, COA7, GEMIN5, TCF3,
KARS1, CHLSN, RPL14, USP39, TCP11L1, PABIR1, SAP30BP, SPINDOC, INTS11, NPR3, RRP12, ZC3H18, DONSON, UBE2M, PCYOX1L, PARD6B, ALAD, ATP5F1B, GPS1, ANKRD13C, LRRC59, RNF26, SLC39A6, TDP1, FBL,
MARK3, THAP12, RCC1L, PAXIP1, TFRC, DDAH1, SMAD2, POLL, RUVBL1, GPAT4, PIP5K1A, RPUSD1, KIAA2013, YBX3, TLNRD1, YBX1, TRIM27, FAAP24, ERF, GTPBP1, PUS1, SGF29, FSTL3, NUP85, CCDC137,
YARS1, RIN1, MYCL, KLHDC3, PSAT1, PPTC7, EIF2B1, GET3, PRDX5, XRCC6, GSPT1, CDKN2AIP, LRRC1, LRP8, ERAL1, ELAC2, POM121C, GLS2, GRWD1, COIL, PWP2, NARS1, DAZAP1, MON1A, PHLPP1,
CTPS1, AKT1S1, SMYD2, EXOSC7, TFIP11, NOP9, ERCC8, EIF5, GPRC5A, PSMD8, KLF5, SCRN1, ABCB6, OTUB1, SAV1, UBTF, HEATR3, TNK2, EIF3L, REXO2, HBS1L, PABPN1, NUP62, MID1IP1, ARPIN,
SAC3D1, SLC25A10, KLHL2, ACTL6A, NR2F2, EMC8, MEN1, BAP1, PPP1R12C, KCTD13, CAPN15, VGF, NDE1, SCRIB, LMNB2, TRIP10, MLF2, PRKAG2, PRMT5, SGSM3, AHSA1, IGHMBP2, MYBBP1A, NAA10, PLPBP,
ZBTB45, CSNK2B, UBE3C, CPNE1, UQCRC1, LRWD1, BPNT1, IQGAP3, SLC25A4, EIF2B3, PYCR2, ADNP, DMWD, ACLY, SLC16A13, MSTO1, COLGALT1, TADA2A, OPA3, ASDURF, PPP1R3E, EFTUD2, NUDCD3, PITHD1, G3BP1,
IRF2BP1, SEMA6B, MYL7, SAMD1, TONSL, CCT7, RRN3, MLH3, FIG4, UBE3D, CARS1, ARHGAP39, ATIC, PREP, PPIF, PREX1, BPNT2, UCHL3, EHD1, EIF4E2, SENP2, GLUD1, FCSK, FZD9, KRT80,
CDCA4, CLTB, AMFR, NUP50, ORC2, LLGL2, PRKAR2A, PSMC1, UPF1, PWWP2B, TAF6L, VWA2, ITFG2, GRAMD2A, SHB, TUBG1, FDXR, SRFBP1, DBR1, GCSH, TMEM184B, MRPL3, LMLN, SLC19A2, SLC52A2,
BASP1, EAF1, ARV1, HMCES, NADK, GADD45B, RANGAP1, SCAP, NKAIN1, GATA4, UTP18, WDR46, IFRD2, AEN, ACTR1A, C6orf136, RMP64, PSMD7, CASC3, NHSL3, SKP2, RANBP1, FOXK2, PCID2, FOXP4,
INCENP, MAPK14, IMMT, UBQLN4, TMEM158, MED17, TGFBRAP1, DOK7, UCK2, SARS1, SLC25A13, B4GAT1, NFIC, UBE2J2, CITED2, PRODH, PHB2, RABL6, AARS1, ETF1, TIGAR, EXOSC10, CCSAP, WDR43, MED26,
ZDHHC8, PPM1G, PA2G4, GTF2E1, PGM1, NELFCD, WDR74, CHTF18, OTUD1, ITPRIPL2, ECD, KAT5, USP27X, TEAD4, SHMT2, FEZ2, MTHFD1, MSANTD3, TIMM44, CIAPIN1, KLHL21, SNRPA, DRAP1, OXSR1, PAWR,
NOP56, FHL3, GART, TRMT2A, PRPF4, TAF5, PCBP1, GATAD2A, EIF3G, NOL10, PUS10, DUS1L, PGAM5, TOMM70, AIMP2, POLR2M, ZDHHC7, DNM2, ATP5F1A, CLDN3, IL17D, DNTTIP1, NOPCHAP1, FASTKD4, NSUN2,
GCAT, PSME3, ASNS, RAB3IP, NCLN, GRHL3, PRPF19, GRSF1, RAD9A, KATNB1, DDB1, MIEF1, COX10, NSUN5, HMGB3, RPL7L1, MPHOSPH10, RND1, PTPRS, ACO2, TMEM183A, CARM1, ZW10, LSR, MRPS18B,
NANOS1, HSP90AB1, C1QBP, LRRC8D, DHRS13, CARD10, MRM3, ZFPM1, XPOT, MISP3, DUS3L, PSMD3, ENO3, MRGPRE, SLC7A6, DDX49, MAK16, RDH13, SRM, HDGFL2, LBHD1, UCHL5, CCT3, NIFK, GJB4,
BUD23, POLD1, LEMD3, PAIP2B, MAP2K3, PPARD, STRAP, MLLT1, NAP1L1, LSM2, EPB41L4A, NCBP1, DAGLA, PSPC1, NAF1, PPP2CA

Decreased expression (482):
AXIN2, SUSD3, SMIM14, FGR, GALNT1, IGSF10, MGST2, PXYLP1, GPR34, FIBIN, OGT, TNFSF18, COLEC12, TPP1, PLCB2, TSHZ2, ABI3, KIAA0040, HEYL, B2M, KDM7A, UNC93B1, APOE, INPP5D, LGALS9,
CNRIP1, TIFAB, ITM2B, TREM2, ROBO4, TP53INP1, CD2, SP100, CYYR1, PHACTR2, ARRDC3, P2RX7, YPEL5, ACSL4, NCF4, PKD2, KBTBD7, STAT1, YPEL3, RTL6, RFTN1, ABCA9, NPAS2, CTPS2, RGS1,
ZFP37, IFNAR2, NAGA, PLA1A, ST3GAL1, FAM178B, MINDY2, LEPROT, LAYN, EPB41L3, KCTD12, LRMDA, HEBP1, DZIP1, MS4A4A, OLFML2B, ACOX3, PMAIP1, CD300LB, HDAC1, CCPG1, FAH, MEOX2, PIK3IP1, DOCK10,
DTX3L, ARMCX3, RGL3, FERMT3, VIPAS39, C1orf54, ADGB, SMIM45, ACADSB, RNASE4, TMEM106A, SLC46A3, JAK2, P2RX1, EMX2, ESAM, RAB3IL1, AK1, AVPR1A, NEIL2, C5orf34, LDB2, LYNX1, NPTN, MYCT1,
SYNPO, PODN, CXCR4, ALDH3B1, ERLEC1, HEXA, IFI27L2, FRMD4B, ETV1, CD53, MAP2K6, KCNJ15, YIPF2, KIT, FGD5, FILIP1, SAMD3, MCEMP1, MXD4, SLC39A8, TENT5C, GNGT2, PPP3CC, MOB3C, PDE9A,
STARD5, HOXC10, SLC2A13, IL1R1, TMEM252, GSDMD, CPEB1, MXRA8, GPCPD1, PLXND1, FAM167B, C1QTNF6, CD200, CXCL14, CYSLTR2, PDE7B, F2RL3, IFNGR2, PDGFD, CCDC3, BIRC2, SCAI, GDF3, FLI1, AEBP1,
N4BP2L1, FKBP14, ZBTB18, ITM2C, CRELD1, FBLN5, BATF, LAMP2, RBBP9, DNAL1, VAV1, ITLN1, C1QC, TMSB4X, IFT172, ZNF260, CD52, CD274, CLEC5A, SLC37A2, GPR82, CCNG2, TYROBP, FUT8, TFPI,
INHA, SNAPIN, PARP8, HRH2, CYP27A1, SFXN5, TMEM220, ENAH, SLIT3, LOC124904660, CFH, KDR, ZKSCAN1, EMCN, GATD1, OSMR, MSR1, ARRDC4, PPIC, SEMA4C, IGIP, MST1R, STAT2, TNFRSF1B, MEFV,
NRROS, STOML1, GABARAP, MTUS1, PTGES, IL13RA1, LARP6, STX7, THY1, CTSA, GSAP, COPZ2, PLEKHG1, ST8SIA4, SYT3, SERINC3, TMEM140, QPRT, HFE, CYGB, CYTH1, CCDC88B, RAP2C, CTSB, TLR6,
KLHL24, ANPEP, SHANK3, TCF7L2, GBGT1, PHYH, VSTM4, PEA15, IL36R, EID2, DUSP6, ZBTB20, SOX18, CTBS, CYSLTR1, GALNT6, ARHGDIB, HBP1, TMEM176A, CUL9, RTL5, CREBRF, TBXAS1, IL10RA, OTULINL,
MOSPD1, ARMCX1, RAB2B, TMEM87A, PRICKLE2, PCMTD2, CD96, SLC66A3, CFAP210, BACE2, TMCO4, UBA7, REM1, KCNE4, TREM1, PLEKHO1, TP53INP2, HACD4, CHRNB4, RBP1, LZTS1, SLC49A3, INPP4A, FAM217B, C1QA,
PLA2G7, GLMP, MEOX1, LYVE1, DDX43, ITGA1, PLEK, TET2, P2RY6, RPS18, TGM2, EGR3, LGALS3BP, CSF2RB, FAT4, ARHGEF15, TM7SF3, GDF6, RAB39A, GRK3, ASAP3, DCAF8, VSIR, XDH, LAMA2,
ABHD2, NAAA, PPP1R3B, MDM4, B3GALNT1, CIRSR, SH3BGRL, GBA1, ETFRF1, PSTPIP1, CEP15, FES, EPM2A, PINK1, PAQR7, TBC1D9, IKZF2, ZNF467, MGST1, INPP5K, TNFRSF13B, B4GALT1, SMPDL3A, TMEM273, PARP9,
CD47, SESN3, TRIML1, EPN2, ZNF397, ROR2, SLC16A2, SYK, ITGB2, IFFO1, RGS18, ALPK1, TLR8, MYBPC3, TMEM59, ALDOC, MINDY1, MFNG, TMPRSS6, GPSM3, TIFA, FNBP1, IL1RN, PRRG1, SOX17,
CCNI, MLYCD, CMKLR1, ARMCX2, MR1, CYP4V2, TLE6, ARHGEF19, SLC25A36, ETNK1, GAPT, PIK3R6, MARCKS, ZNF35, LRIF1, HPN, MAFB, RASGRF2, DNAJB9, MYO1F, TTC12, RFX3, FAABTP, PRXL2B, TMEM86A,
S100A16, OSM, ADAMTS2, IL4R, MAN1C1, MAP9, HDDC3, PSD2, ACAA1, IL10RB, BTK, FUCA2, CTSZ, FAM20A, SCARB2, CLEC14A, ZUP1, TEX15, SLC41A2, FAM114A1, HOXB8, SYCP2, GADD45A, SPRED1, PTPRB,
CYTH4, CCRL2, PDCD4, PABPC4L, TRIP4, GNG2, TRIM21, ARHGAP18, RNF144A, PTPRO, NCF1, EIF4E3, PCDHB14, PRKD1, DIPK2B, PLPP3, NUPR1, SCAMP5, DES, FCGR1A, C1QB, CD300A, EPAS1, TMEM51, NYNRIN,
POLR3GL, CYBB, PCDHGC4, NPC2, ENTPD1, IRF9, GREM2, FXYD6, APOC2, LPAR6, DRAM2, PIK3CG, ZNF394, PELI2, DPEP1, CHST15, PILRA, JPH2, GPR153, PARP10, MMRN2, SIRPA, CCM2L, PARP14, SRR,
C2orf68, NLRC5, RMDN2, FGF2, CCDC152, EFHC1, TEK, TYK2, GALM, PLXDC2, ARMCX6, C5AR1, CCR8, RIPK3, ABCA5, KCNK13, EVI2A, LIPA, SDCBP, ST6GAL1, SPPL2A, ACADL, AOX1, CRLF1, SOCS3,
SLC8A1, ZCCHC24, SORD, PFKFB4, CSF1R, LGMN, TMTC2
